GSE168797 1 V 0 CANNABIDIOL HUMAN
Homo sapiens, Enrichr library RummaGEO DrugPerturbations 2025

Study: GSE168797
Set type: genes differentially expressed after treatment with a drug or compound
Resource: https://rummageo.com/

Up-regulated or higher (1201):
ADPRM ERICH4 WDR47 PLAA SUN3 SORBS1 ATP2C2 YIPF5 PCDHB7 RBFOX3 NFKBIB RNF185 SAMD4B AREG AK4 MAPK6 ITPRIP KHNYN C1S GOSR2 ANO10 FA2H LURAP1L STARD4 SARS1
BRIP1 SNUPN WIPF3 TANK TBCEL ZNF419 TRIM27 TAC1 ATAD1 TIMP4 ZNF543 SDE2 PI4K2A ALG2 ZNF266 ITPRIPL2 LZTFL1 COPB1 FNDC3B KIF20B RABGGTB FOXB1 H4C15 TNIP1 AMN1
NATD1 ZBTB1 SYT7 NFKB2 RNF13 PPARG FAM90A12 ZFYVE27 DUSP5 LONP1 TCP11L2 SLC10A7 HM13 NME6 NUCB1 C12orf57 ZSCAN10 FBXO2 RPL19 PSMD12 ZNF558 PPP2R5B ZBTB49 BCL11B WASHC2A
KMT5B MORC3 MFAP3L CT45A1 PPP3CC DHDDS NPL KLF10 ALKBH8 SLC38A7 GABARAPL1 NDRG4 SGSM3 HPD RRAD SFT2D2 SRPRB ZNF507 CDO1 PLPP6 HDHD3 EFCC1 CGRRF1 LYSET LMBR1L
TMIE ZNF77 MAGIX CCNB1IP1 NR2C1 RRAGD NAGK C5AR2 ZNF594 BTG1 GPATCH2 NFE2L2 ANO2 HEMK1 SAP30BP SLC6A6 HEXA KPRP DTX3 VPS9D1 RAB5A KRT34 CRNKL1 GARRE1 PNPLA8
PLEKHM1 ZNF561 CPLX3 CLMP HTRA2 SIN3B DUSP12 ZNF385A GPBP1L1 DUS4L GTF3C3 DUSP11 SCAF8 ATP2B1 PLPP5 ZNF134 SLC16A6 RNF111 ATP6V1C1 WBP2 GORASP2 AKR1B10 RNF181 LAPTM4A YPEL2
STC2 OVOL1 TERF2IP HSD17B14 STOX2 ABCC11 UBE2H LAMA4 SEC11C PIP4K2C ALKBH3 SDCBP2 CARD6 SEC63 CHGB NAV2 TXNDC11 ZNF277 DDIT3 PDIA3 USP43 TMED7-TICAM2 CD163L1 LIG4 FYB1
RDH10 MARCO BBS12 FYRD1 TLK2 TAB3 ZNF181 ATP9A SRXN1 KCNK3 RRN3 TAF13 IL36RN N4BP2L2 ZNF165 TOM1 SELENOK CLU RELB MMP1 SPOCD1 BRF2 KIF1B ADRM1 MED8
BCL2L13 IFNA5 ABCA1 SLC17A5 SPX ZNF84 SLAMF7 DLX2 PDIK1L PPP2R3C BTN2A2 CAMK1G FBXO38 BEST1 PPY NSMCE3 CCDC126 MIA ISCU ANKRD10 SLC50A1 FGF4 NOP53 GLMP SELENOS
ANKFN1 OTUD5 SH3KBP1 TMEM43 IL6R CLCN3 EIF2AK3 DORIP1 SEL1L PIERCE2 TBL2 ST6GALNAC4 B4GALNT1 TTC17 VCP RGS6 LONRF1 OPN1MW3 HSPBAP1 RMND1 C22orf23 SLC38A1 AKAP9 FAM184A CNBP
SPNS1 FRG1 RALGAPA1 ITGA5 ADGRF4 KLK8 HSPA5 CCDC142 WDR25 PRSS3 SLC38A9 UBAP1 CCL18 MUL1 GOLGA3 SSR4 ABITRAM TTC39B RAB9A GMPPB IL24 PRLH EFL1 KIAA1217 NQO2
NRBF2 P4HA2 CCDC28A CHMP5 ATRNL1 ARFIP2 RNF103 COXFA4L3 CAMLG EEIG1 C6orf89 ATG12 KRTAP5-2 NFE2L1 SOWAHC ODR4 ARL8B WNT9A CCDC63 SELL TYW2 ZNF547 ZNF143 PACC1 CARS1
JMY POPDC3 REXO2 AP1AR DES RAB21 UGCG FAM90A9 BEX2 SLFN5 WNT3 PROSER2 PRICKLE1 CIRSR VCX3B DERL2 KDM6B CANX ATXN1 ZFAND5 SLC3A2 ZNF383 WARS1 CKAP4 ZFPM1
UBE2Q1 GCNT3 LSG1 KCNK1 PWWP3B CLCN7 HDAC9 C1QTNF4 FOXD1 TMEM39A SLC66A1 ZHX2 NFKBIE HRK EPRS1 ITGAX SIRT6 PTPRM STRIP2 SMOX CRELD2 ANKLE1 TPSD1 TDRP KDM3A
JRKL CD300A ATXN7 RNF19B ATG9B SRGN MAPK8IP2 ADAMTS2 TSC22D1 DHRS7 SLMAP VEGFC CFAP251 CSGALNACT2 DNAJB9 PPP1R15B VDAC2 IQCN CH25H FOXQ1 TPRA1 ATP6V1G1 PPP1R11 SH2B3 NALF2
TPRG1L ZFP28 FRAT2 PFDN2 ACSL5 PARP3 CCDC91 MPHOSPH10 LIMA1 RHOF EDEM1 TBC1D2 MAP3K10 ANXA1 SSR3 MFSD2A LTAP1 AZGP1 FMNL2 CYP1B1 CRELD1 COPG1 PRKAG2 PPFIBP1 RRAGC
AIFM2 CFH SKOR2 KDSR SEC23B EAPP EPB41 IRAK2 ZNF75A CASZ1 HERPUD1 B3GNT5 DCAF4 ACSL1 SLC9A1 JAGN1 TMEM101 OAF SNTB1 CNNM4 IFNGR2 KCTD9 CD55 ARL8A RFFL
ZNF674 DLGAP3 CD68 DHRS2 SLC6A7 TLL2 EGR1 BICD1 SLC35C1 CD276 ITM2C TUBE1 GLS2 MRPS30 MRGPRE MRPL45 KCNK6 ZP4 ZNF740 KLHL21 CDK7 LGALS8 UPP1 SLC41A3 ARVCF
OFD1 ALOX5 SERINC5 IBTK RBM34 CNTFR RNF25 BCL7A SELENOM SERPINB8 AP3B2 VEGFA DNAJC3 RBCK1 RNF113A UBXN4 SDCBP GDF15 GGNBP2 SPAG9 ZNF641 GOLPH3L FNDC4 MARVELD2 ZSCAN9
ARMCX3 MYCL CEBPG TDP2 CDADC1 ADM2 BIRC2 TCEAL8 KHDRBS3 PASD1 PRKAB2 ZPR1 FLCN INPP1 FICD SLC33A1 LGSN PCYT1A OR9H1 ZNF484 FKBP11 KCNJ2 CEBPA PIM3 NPC1
HTR3C DCTN4 ZNF239 SLC31A2 UAP1L1 BEX4 LETMD1 PLIN2 ANKMY2 VGF ZNF791 MRPL10 SEC61G CPA1 WIPI1 ITGA2 ABHD3 STK16 UTP25 ZNF227 PIP5K1B SPRYD3 APP POLR1D TMEM208
SPHK1 RAB7A DUSP16 NKIRAS1 DNAJC10 SRP54 COL23A1 MIS12 RHCG MAP1LC3B MAP1B VCX ANKRD42 LHFPL2 WHR1 LAPTM5 SERPINE2 RP9 MSANTD4 ZNF37A HMGCR PRSS48 MANBA PNRC1 KIAA0319
HYOU1 EGR4 TMUB2 CLINT1 RPL9 CHIC2 AMPD3 CTSA FAM114A1 NBR1 PSMB7 STX4 ABI1 EOLA1 NABP1 LSR CYP4F11 ATP6V0B LARP1B PLEKHO2 CEBPB SLC9B1 ACD UBE2D3 PRR20G
MOAP1 RAPH1 ATF4 GSTM5 PLEKHB2 TIFA SEPHS2 KRTAP11-1 XDH SCFD1 ZNF274 POLR1H YPEL5 PREB HSP90B1 SNAPC1 TBPL2 PSEN1 CFAP73 TBC1D7 MAOA SPINK1 PRPH2 THUMPD2 SLC35B1
NDUFAF1 ZNF460 KCTD13 EIF6 NAPB AZIN2 SCARF1 ERO1B GARS1 LRIF1 SYCP2L CYP19A1 KDM7A MAPK13 SCIN TFPI ATOSB ZC3H7A TRIM43B CCPG1 SLC37A3 GPNMB ADORA2B PHLDA1 ZNF35
AQP12B UTY ECPAS NIBAN1 ZNF461 CXXC1 ASNS GDAP2 PAQR5 TMED9 NKIRAS2 DNAH17 MMP19 TCTA ARFGEF3 ZNF26 GBP2 FBXO6 ERP44 GPA33 MTHFD2 OXT CALR SEC61A1 RPAIN
SYVN1 FBXO33 RABL2A HMGXB3 EIF1 MYDGF POLR3F SFTPA2 MRAS ZNF322 GCC1 PROK2 DNAJB11 DNAJC1 OR6B1 ALDH1L2 CPT1A ARHGEF2 STAB1 TRIM31 TPBG EYA4 MSTO1 PARM1 FRMD4B
MFF IL32 GULP1 MAL2 SKOR1 SLC1A5 WASHC2C HNRNPCL4 KIF21A USO1 LAMC2 EML2 CRYAB EEF1AKMT4 SOHLH1 CORO2B JOSD1 CASP4 MTNR1A KCP DAZL OSBPL2 CTSL ST3GAL1 DCDC2C
WDR45 ABLIM3 SLC25A37 GTPBP2 ATP6V0A1 NPHS1 CSF2RA HSFX3 CREB3L4 STX5 H3C7 RPS6KC1 IGF2R IL31 CPVL ACADVL ZNF222 TBC1D23 ADGRB1 BLOC1S2 LDAF1 CXCL3 PLAUR MTMR14 CDK2AP2
EIF2S2 GOLGA2 KCNN3 MSANTD3 TMEM156 TCERG1L BMERB1 IFT20 SEC24D ZSWIM4 PSMD7 GPRC5C ABHD5 DNAL4 EDIL3 ARSG CYB561 GFPT2 FAM219A COL5A3 PWWP2B PPIF TRPM7 KLHL29 PCGF1
TIPARP MYL5 GIPR FLYWCH1 DUSP6 ANXA5 SLC7A8 RWDD2A PAK1IP1 SLC39A7 CALCOCO1 SLC1A3 SLK DNASE2 SGPP2 OGT NKAPD1 URGCP-MRPS24 XPNPEP1 TMEM87A KIZ EREG NEUROD4 TMEM202 COL11A2
SQOR BECN1 DHRS7B IL36B TVP23C-CDRT4 RAI14 VAT1 ZNF211 GP2 RSL24D1 ITSN2 COPA BORCS6 TNF NCK1 MSANTD3-TMEFF1 PTPRE WSB1 RNFT1 KLHL24 NPTX2 PTRH2 TVP23B ALKBH2 SPIRE1
NOL8 OPTN ANTXR2 AAK1 HKDC1 PPP2CB CCL26 ZNF446 GOLGA7B MOSPD1 RRAGB MXI1 KRTAP19-5 NECAP1 CLVS2 HSPA13 XPOT DENND4A GNAI1 MYG1 ZNF765 SPNS2 RIPK2 CLDN4 DDIT4
TAF1D MICALL1 CHST11 GAREM1 MLC1 RTL8B LAMP1 ARHGAP30 RNF10 C13orf46 UAP1 EPC2 NMRK2 SERP1 SSR1 RTN4 CHPF2 IER3 TBC1D17 TMEM50B SLC35G2 CTSD AP4B1 CCDC174 IGFBP1
ZNF550 WDSUB1 INO80B RNF149 CSTB C1RL SIGLEC9 SSR2 SMIM13 MAGEH1 PPP1R18 DRC8 SYF2 HEXB TTF1 E2F6 HECA ZCCHC7 GOLGB1 CERS6 METRNL EGFL7 CCNG2 ARFGAP3 STX18
NSRP1 LARP6 WDR19 GMPPA PIGA TPRX2 IGDCC4 PPIB GFPT1 SGTB CLEC1B C9orf72 STBD1 RRP12 KLC4 TESK1 LOC102724560 GPR137B CHFR TMEM265 OCLN RDH12 SDF2L1 PHF24 COL6A2
DHRS9 FCMR SLC22A31 BIRC3 AKAP12 IFITM5 ACBD3 FNIP2 FAM219B DNAJC25 IRF1 TLR4 SUPT7L NEK7 PGBD5 LYRM1 P4HB NCR3LG1 PCNX2 VEZT BTN2A1 MCTP1 CCDC59 CALCOCO2 ETV5
PELO MICA UFM1 SBNO2 LENG9 KLHDC7B AKR1C1 MFSD1 COG3 SNX29 BLZF1 ITGB3 ZNF581 KDELR3 DCUN1D3 NCOA3 TNFRSF21 N4BP3 CLDN12 EIF2A AMDHD2 ARF4 BSDC1 PSMC4 ZNF229
HSPB8 ISG20L2 OSTC ZNF778 STOML1 ITGAM NIT1 KRT31 SQSTM1 CLIP4 EEF1AKMT3 SMIM29 ZNF45 TMBIM1 AOAH FBXO42 LYSMD3 AGO4 NR0B1 PCDH17 MILR1 ACTR8 ABCC5 NID2 SLC39A13
EPS8 DYRK1B RABAC1 SLCO3A1 HABP4 CD22 SNX9 PDYN PDIA4 MEGF11 IL17RA SLPI SBK3 HSPA9 DNAJC2 FGD6 MFSD11 KLRC2 PRSS16 TMEM263 NANS SUPV3L1 TRIB3 GLT6D1 AKAP10
AMHR2 HLA-C OS9 BCAT1 ANGPTL4 TIMM17A EBAG9 RCL1 ZNF140 BHLHA15 GZMB ABCA5 UNC13A HORMAD1 BICRAL TNFRSF10A ZNF267 UBXN8 MANF NRBP1 EID3 VAV1 CHAC1 C20orf173 TRMU
IRGM TMPRSS13 EXOC1 SLC51B CXCL2 PPP1R27 CFLAR LZTS3 UBE2Z NLRP8 MAP2K1 KLK9 DVL1 PXMP2 LCN2 PDIA6 C2CD4B ABTB1 TMEM268 KLF6 SLU7 ITPKC ZFYVE1 IPPK USP3
AFF1 ATG4A MAX RESF1 BCAS2 CCDC186 UTP6 PSMD14 ZNF224 GPAT3 MID1IP1 SETDB2 NPAS2 MOB2 A2M RPP25 KRABD4 GOLT1A RNF6 HAX1 PDIA5 TSLP GPCPD1 RAPGEF1 ARHGAP42
DNTTIP2 ULBP2 EXOC8 ALPG INA RCAN1 SALL3 UBXN1 CHMP1B MXD4 UNC50 MACO1 WDR73 ERRFI1 FAM90A26 FKBP15 KLK6 LACC1 ECH1 ATP8B2 HINFP POLR3C MAPKAPK5 BCL2L2 NUCB2
TRMO PDLIM3 ARRDC4 AQP3 GPATCH3 RETSAT SMTNL2 IFRD1 ABHD4 DENND5A NDRG1 ZNF226 ATP6V1H CYSTM1 N4BP2 ATP6V1D TNFRSF10B SDAD1 MAP4K5 SERINC1 TRIML2 HS1BP3 TCEAL1 AADAC MIA3
TMEM234 UBE2J1 ROBO3 OSMR COL6A5 BCDIN3D TGIF1 ZNF197 MEAK7 PJA2 RAB39B ACE2 RIOK3 TXNIP NPY1R CA8 C1QTNF1 SLC25A38 NRIP3 KPNA7 NAXD MLKL TFG SH3GLB1 FAM174B
GALNTL5 LHX5 EIF3M PCK2 FXYD5 OPLAH GOLGA8B ZNF195 SNRPA1 ADSS2 NFKBIA SIAH1 XIAP GNPDA1 CEACAM1 PNOC SIRT7 AUP1 ATG13 S100P NTN4 PPARGC1A MC5R ADAM17 LAMB3
SH3BP5 GALNT12 CNPPD1 GADD45A AVL9 GATA6 SLC20A1 ZNF841 ZNF875 SLC43A2 KCMF1 SSX1 ACHE RB1CC1 OCIAD2 ATG14 ZNF621 TM4SF19 ING3 KDM1B RUNX3 GREB1 CDH15 ZNF417 ZIC2
RELA
